# HNRNPLL

Organism: Homo sapiens
Source: CM4AI KOLF21J CRISPRi Gene Perturbation Atlas, Harmonizome

Up-regulated genes (222):
ABCA4, ABCA9, ABCB11, ABCC11, ADGRE3, ADGRG3, AIRE, ALLC, ALOX15, ALOX5AP, ANKRD2, ANKRD61, APH1A, APOH, AQP7, AQP8, ARCN1, AVPR2, BCL2A1, BMX, BRICD5, BTN1A1, C11orf91, C16orf78, C1QL2,
C3orf22, CBX8, CCDC154, CCR6, CD34, CD5, CDH12, CES4A, CFAP20, CHADL, CHRNA1, CHRNA10, CHST7, CIMIP6, CLCNKA, CLDN14, CLEC4C, CLNK, CNR2, CNTN1, COA1, CPB1, CPZ, CRX, DDX43,
DDX53, DIPK2B, DLGAP2, DNAH8, DRC1, DRD2, EGR2, EPHX4, ERICH3, ERO1A, EVPL, F2RL3, FAM13B, FBXO39, FGB, FGF16, FOXD1, GALNT15, GDF6, GJC2, GLIPR1L2, GPRC5D, GSTT4, H4C15, H4C3,
HBM, HCRTR2, HELZ, HLA-DPA1, HSF1, HSPB6, IER5L, IFNE, INHBC, ITIH6, ITK, KANK2, KHDC3L, KIAA0408, KLF2, LCN2, LHFPL7, LMBRD1, LOX, LRRC36, LY6G6D, LYVE1, MAB21L1, MAGEA2B, MAGEB1,
MAGED4, MAN2B1, MAP3K5, MATCAP2, MFAP1, MFN1, MROH5, MYO16, NHLRC1, NRXN1, NTN5, NTRK2, OLFM4, OR2J3, OR4N2, OR56B2, OR6B1, OTC, P2RX6, P2RY11, P2RY12, PAGE4, PAPOLB, PCDHGA1, PHOSPHO2-KLHL23,
PHYHIPL, PKD1L1, PLA2G4D, PLAAT4, POSTN, POU2AF3, PPBP, PROCR, PRR22, PRSS21, PRSS33, PTGFR, PTK6, RAB36, RBBP8NL, RERG, RERGL, RLN3, RNASE6, ROPN1B, RPL34, RPL41, RPLP2, RSPH1, RUFY4,
SCAMP1, SCNN1B, SCRT2, SDSL, SELL, SERINC2, SF1, SFRP1, SH2D4B, SIGLEC15, SIM1, SIX2, SLC16A6, SLC16A8, SLC18A1, SLC22A10, SLC22A16, SLC22A7, SLC24A4, SLC28A2, SLC36A3, SLC38A3, SLC52A1, SLX1A, SMIM22,
SMIM43, SPMIP1, SPTBN5, SYSRN, SYTL2, TAF1L, TCEAL7, TESMIN, TEX48, TGS1, THTPA, TIMM23B, TLR9, TMEM271, TMEM35B, TMEM40, TMEM67, TMPRSS6, TMSB15A, TMSB4X, TNFRSF9, TNR, TPBGL, TPO, TRHR,
TRIM17, TRIM55, TSR3, TSSK1B, TTC19, TTC9B, TUBA3E, TUBB8, UGT2A1, UPK3B, USP26, UTS2, VAX1, VAX2, XKR3, XRCC4, ZC3H12D, ZIC4, ZNF207, ZNF541, ZNF628, ZNF804A
